Organism: Mus musculus
Source: KEA3, kinase perturbations GEO library
Content: genes that change after a single kinase is perturbed (GEO study)

Genes (370):
Sptssb, Krtap4-6, Cimip2c, 1700006A11Rik, Cimap3, Tmem225, Zfp974, 1700095J03Rik, Prss46, Rwdd3, Mis18a, Snx31, Tent5b, Sdr16c6, Phf8l, Lrrc63, 4921528I07Rik, Ankrd69, Spmip11, Tmem202, Prr27, 4930448F12Rik, Dnaaf6rt, 4930524B15Rik, Cfap61,
Parpbp, Stpg1, 4930584F24Rik, 4931400O07Rik, Ankfn1, 4932414N04Rik, 4933407L21Rik, Tmem217, 4933440N22Rik, Oacyl, Fbxl12os, Medag, Ankrd34b, Misp, Skint10, Skint9, Ermn, P2ry10b, Skint11, A830039H05Rik, Abcb5, ABPB, Acrv1, Acta1, Adam18,
Adam26a, AF366264, Agbl3, Angptl1, Ankrd23, Ankrd37, Ankrd7, Aox4, Apba1, Apobr, Apol6, Apol8, Asz1, Atp6v0d2, Atp6v1g3, Pramel3e, Bard1, BC024997, BC051019, Bnc1, Btg4, Btn1a1, Efr3b, Aadacl2fm1, Cacng1,
Cadm2, Capza3, Ccdc42, Cckar, Ccl20, Ccr1, Cd1d2, Cd200r3, Cd209e, Ceacam18, Cenpn, Chn1, Chrna6, Chst8, Chst9, Cltrn, Cndp1, Cnih2, Cpne4, Cpne6, Creb5, Crisp1, Crispld1, Crmp1, Cryga,
Ctsc, Ctse, Ctsq, Cyct, Gje1, Tmem245, Dbp, Dcp1b, Def6, Defb8, Dmrta2, Dnajb7, Dppa2, E130119H09Rik, Obox7, Gm5088, Sh3pxd2a, Gm9758, Epb42, Eras, Etd, Fbxo41, Fbxo43, Fcamr, Fgf7,
Fkbp6, Foxc1, Foxg1, Fpr-rs6, Fsd1l, Ftmt, Fxyd3, Galr1, Gap43, Gcsh, Gdpd3, GMCL1L, Gmnn, Gmpr2, Grik4, Grpr, Gstt4, Guca1a, Gucy2f, Gzmc, H2-Aa, H3c3, Has2, Hbq1a, Hcrtr2,
Hoxa13, Hoxd10, Htr2c, Ifna13, Igfbpl1, Ighv5-9, Igkv3-7, Igkv13-64, Igkv13-76, Il15, Il17a, Il18rap, Il20, Il31, Il36a, Impg1, Itln1, Kcnh5, Kcnrg, Kir3dl1, Klf8, Klk1b16, Krt76, Krtap15-1, Krtap16-3,
Krtap4-7, Lcn5, Lgr4, Lhx4, Lin28b, LOC171266, LOC574418, LOC625650, LOC639928, LOC641240, LOC668257, LOC674678, LOC676300, Lrp1b, Lrp2bp, Lrrc15, Lrrc2, Mageb1, Magel2, Mapk4, Mb, Metrnl, Mex3a, Mlph, Mns1,
Mrgprb3, Mrgprb5, Ms4a4c, Ms4a7, Fcrl2, Muc19, Myf5, Myh1, Myh2, Myh4, Mylpf, Naip1, Natd1, Nkain2, Nlrp4b, Noxa1, Npas1, Npy6r, Nr0b1, Or5m10, Or5m5, Or8h9, Or5aq1b, Or14j9, Or5w1,
Or14j3, Or5d38, Or4c112, Or4c113, Or4a68, Or4a73, Or14j5, Or4f4b, Or10al7, Or4f61, Or2n1, Or1f12, Or1ad6, Or2v2, Or5b112, Or9i16, Or5k14, Or5h19, Or7a40, Or5h22, Or5k3, Olfr197, Or6d15, Olfr257, Or1j13,
Or1j18, Or1n1, Or1l4, Or1e22, Or1e26, Or1e1f, Or5p66, Or5p68, Or5e1, Or12j3, Or52m1, Or51ab3, Or52z1, Or4k2, Or6c202, Or6c211, Or6c214, Or6c219, Or6c33, Or9r3, Or9k2, Or7g31, Or2h2, Or8b1c, Or8g34,
Or10d1, Or10d4c, Or8d6, Or10d5, Or1o3, Or5ak25, Oprk1, Or10j5, Map3k7cl, OTTMUSG00000008540, OTTMUSG00000015529, Pabpc5, Paip1, Panx1, Pcdha4, Pcdhgb1, Pde1c, Pdk3, Dcaf8l, Pigz, Plcg1, Pnlip, Pnliprp2, Podxl2, Ppp1r1a,
Ppp1r3a, Pramex1, Pramel6, Prl4a1, Prl7a2, Prl8a1, Prl8a9, Prr15, Pvalb, Pygm, RAB1, Rab38, Rab3c, Rad54l, Rgs13, Rit2, Rs1, Selenbp1, Serpinb11, Serpinb13, Serpinb5, Serpinb7, Sfrp4, Six1, Slc13a1,
Slc13a4, Slc26a3, Slc35b1, Slc5a9, Slco1a6, Slco6b1, Speer2, Spock1, Sprr2k, Stfa2l1, Svs6, Sycp1, Sync, Tbpl2, Tc2n, Tlr3, Tnp1, Trpa1, Trpc3, Tssk5, Ttc24, Ucn, Ugt2a1, Upk1b, Usp43,
Vmn1r49, V1RB6, Vmn1r46, Vmn1r19, Vmn1r148, Vmn1r93, Vmn1r237, Vmn1r210, Vmn1r217, Vmn1r189, Vmn2r26, Vmn2r10, Wfdc15b, Zcchc13, Zfp619, Zfp748, Zic1, Zfp112, Zfp711, Zp2

Set: MET KNOCKOUT MOUSE GSE8747 SAMPLE 2006
